Organism: Mus musculus
Source: Enrichr library TF Perturbations Followed by Expression
Set type: genes differentially expressed after knockdown, knockout, mutation or overexpression of the named gene
Resource: http://www.ncbi.nlm.nih.gov/geo/

Up-regulated or higher (248):
Krt17, Nxf1, H3c2, Cnep1r1, H4c2, mt-Co2, Frrs1, Ywhah, Nfib, Clu, Serpinb2, Ldb1, Anxa1, Cers2, Atp5mk, Atp6v0c, Lrrc26, Aqp3, Krt19, Cnfn, Snora73a, Klf10, Igf2, H3c10, Birc6,
Serpinb10, Tuba1b, Serpinb11, H2bc8, Nipal2, Ccdc68, Rps7, Psca, Rpl41, Ly6d, Naa20, H3c11, Tlcd3a, Eif4a1, Slc38a2, Ssbp2, Hnrnpa2b1, Psmb4, Dct, Ggh, H1f3, Zdhhc5, Ifi211, Antxr1, Snora7a,
Pmp22, Snx1, Clint1, Ahnak, Lgals7, Slc39a8, H3c3, Uqcrb, Samhd1, Ldha, Rps26, Pcna, Adgre5, Snora52, Rrm2, Wfdc5, Cltb, Lypd3, Fth1, Gchfr, Snora73b, Atf2, Lamp2, Atp1b3, Polr2k,
Stat3, H3c8, Il6st, Igfbp3, Emp1, Sostdc1, Peg3, Ahr, Hnrnpl, Errfi1, Crabp1, Polr2f, Zfp36l2, H4c9, Nptn, Nrep, Anxa2, Ifnar2, Myc, Ctdsp2, Snora23, Igf2r, Pfn2, Steap4, Pnp,
Uba52, Krtdap, Tyrp1, Tmem45a, Klk10, CLCA4, St3gal4, Bcl2l11, Tuba8, Ifitm2, H4c6, Lratd1, H19, Hnrnpd, Krt14, Slc9a1, Rdh10, MT2A, S100a11, Krt5, Pllp, Dhrs9, Prune2, Slc8b1, Larp1,
Snapc3, Bst1, Snora61, Hnrnpu, Pgk1, Esrp2, H3c6, Cyb5r3, Dync1h1, H2bc9, Mki67, Rpl38, Huwe1, Rps6, S100a10, Phf5a, H2ac21, Socs2, Krt6b, Rpl10, Nfat5, Degs1, Hsd17b7, Macf1, Ceacam1,
Sigmar1, Sack1a, Sun2, Tpt1, Xist, Npm1, Srebf2, Rmrp, H3f3b, Vdr, Hsp90ab1, Barx2, H2ac15, Grina, H2bc13, Ndst1, Prrc2c, Nop10, Hspa1b, H2ac7, Pgam1, Rbm3, Tacstd2, Them5, Kmt2a,
Ptma, Ly6g6c, Sumo2, Stom, Cdc42, Atp1a1, Eeig2, Orm1, Palmd, Crebbp, Atp5mc3, Fabp5, Dynll1, Lgals3, Hnrnpk, Cd2ap, Myl12b, Srrm2, Sarnp, Acadl, Mal2, Asprv1, Mall, Son, Ddx5,
Fam162a, Mapk1ip1l, H1f5, Prelid1, Tra2a, Ep300, Rn7sk, Id2, Pkp4, Rpl39, Ptgr1, Nbea, H4c3, Slc25a3, Acaa2, Dnase1l3, Notch2, Kctd1, Hspa8, Alcam, Atp7a, Defb1, Cd9, Ptprj, Pura,
Ephx3, Cox20, Plbd1, Dhx9, Cd24a, Gpx8, Cpeb2, Upk1b, Nrarp, H2bc7, Ppp1cc, Malat1, Sdc4, Klk6, Slpi, Arid1a, Krt15, Sfpq, Igf1r, Pthlh, Msrb3, Ecm1, Tuba1c

Down-regulated or lower (291):
Pls3, Epgn, Slc6a9, Ostc, Stard5, Rras, Napa, Fhl2, Tmsb10, Irak3, Fkbp9, Anxa3, Crct1, Acta2, Chac1, Fads3, Dhrs1, Rars1, Ccnd1, Sec61a1, Mapk13, Rpl11, Arih1, Gclc, Tigit,
Hyou1, Capn2, Psap, Tmem43, Ctsl, Zfand6, Pgap2, Atp6v1a, Cth, Scpep1, Kdm5d, Angptl2, Lcn2, Ckap4, Gsdma, Lce1c, Fscn1, Plin2, Actn4, Rnf39, Trex2, Rab10, Pawr, Aplp2, Prss8, Cap1,
Sncg, Ubl3, Lce1e, Papss2, Slc25a48, Nppb, Smdt1, Myo1d, Mthfd2, Cnn2, Aldh18a1, Tagln, Aif1l, Tex264, Ccn2, Hexa, Slc48a1, Epn3, Gabrp, Cav1, Gstp1, Coro1b, Litaf, Ralb, Pcyox1,
Sh3bgrl, Ctsz, Ndrg1, Lman1, Olfm2, Pi4k2a, P2rx2, Slc6a14, Slc3a2, Necap2, Tnc, Adm, Phf10, Sat1, Efemp1, Gadd45a, Cnn1, Myl9, Basp1, Cpa4, Eprs1, Tceal9, Msn, Ptgs2, Sel1l,
Anxa9, Tgm1, Gabarapl1, Fah, Plaur, Igfbp7, Phyhd1, Sprr2d, Phgdh, Nupr1, Sema7a, Mien1, Pim1, Eif6, Lgalsl, Rock2, Rnf141, Cpm, Sprr2e, Hmox1, Ndel1, Dsc3, Fuca2, Moxd1, Plcxd1,
Ndufs8, Ermp1, Morn4, Lgals9, Il1a, Calu, Nfe2l1, Rny3, Cldn6, Asns, Sirt2, Got1, Mapk3, Il36rn, Psph, Krt7, Anxa11, Lhfpl6, CKMT1A, Rsu1, Reep6, Cavin3, Rmnd5b, Prdx6, Iars1,
Hspa5, Itga3, Nit1, Snord57, Ehd2, Nars1, Gpr137b, Edem1, Slc39a10, Porcn, Rnase1, Phlda1, Apoe, Hsp90b1, Sts, Mvb12a, Srm, Cnn3, Ldlr, Rnf223, Lamc2, Dgka, Slc7a5, Yars1, Gprc5a,
F2rl2, Ssr3, Krtcap2, Map1lc3b, Sppl2a, Pmaip1, Nt5dc2, Ppdpf, Pdia4, Otub2, Nabp2, Cald1, Rpl18, Smpdl3a, Cdsn, Yif1b, Atp5mc1, Htra1, Ddit4, Inhba, Rhog, Dcun1d3, Lrrn4cl, Cd68, Srpra,
Dusp14, Aldh7a1, Abca12, Gadd45b, Pkp1, Ero1a, Cd81, Rnasek, Nt5e, Lynx1, Acot2, Mapk6, Nipal4, Lss, Fhl1, Prnd, Plk3, Fdps, Tgfa, Parva, Prnp, Tmem126a, Gars1, Ghitm, Kcnk1,
Fn1, Slc31a2, Mr1, Stx6, Kprp, Anxa5, Slco2a1, Efna3, Pla2g4a, Terc, Rps29, Bex3, Sdf2l1, Ccn1, Psat1, Arhgdib, Ddit3, Krt80, Oser1, Igfbp2, Lypd5, Sema3c, Rab7, Rps19, Trib3,
Zfand2a, Sike1, Sprr2f, Tmprss11e, Slc7a3, Itgb1, Pik3c2a, Slc25a1, Tecr, Glrx, Ezr, Acp3, Leprotl1, Krt18, Alox12b, Ndrg2, Psapl1, Klk7, Mal, Sprr2g, Wfdc2, Lipg, Herpud1, Niban1, Clic3,
Map6, Thbs1, F3, Rhbdd1, Krt23, Sprr1b, Ddx3y, Tob1, Krt8, Pck2, Nccrp1, Hrnr, Hspa9, Arl1, Trnp1

Gene list: OVOL1 KO MOUSE GSE55071 CREEDSID GENE 2560
Study: GSE55071
